Set: ornidazole-1425
Species: Homo sapiens
Database: Enrichr library Old CMAP
Set type: genes differentially expressed after treatment with a drug or compound
Resource: http://www.broadinstitute.org/cmap/

Up-regulated or higher (100):
CTIF, TXNL4A, FOLR1, FBXO42, ALPK1, RPL10, PAOX, PRKCA, ASAP1-IT1, RBFOX2, ACP5, SLC4A4, DPEP1, ZC3H12A, MYL4, MAPKBP1, CADM3, DHTKD1, DMBT1, KCNJ5, WTAP, SLC16A5, DUS2, DGCR8, E2F4,
CAMKK2, HOXC5, RRP1B, CHRNB2, DCAF15, SLC5A5, EPB41L2, TCF3, ATG2A, CYB561, MED16, PIDD1, JRKL, SIRT3, MFSD12, BCL3, IGLL3P, FUT6, FEM1B, CD82, RNF39, DDX11, AMN, PRDM11, BLTP1,
SIGLEC1, XPNPEP3, KLF3, SOS1, RBM3, CEACAM4, SYN2, WWC2, G6PC3, CDKN1A, KIF3C, EPB41L4B, HDGFL3, NACA, FN1, KLHL35, GJB1, ROBO4, TMPRSS6, SMYD5, DXO, C21orf91, CA5BP1, TCP11L1, TPSG1,
S1PR4, C1QTNF1, CCSER2, ZNF337, ELMO2, BAHCC1, TLE1, BCL6, PTGDS, SND1-IT1, SLC6A3, HTRA1, KHK, ZNF473, DOK2, NINL, BNIP1, EML2, AHI1, MED18, TNS3, H4C11, PLIN2, OR2H2, WHR1

Down-regulated or lower (100):
ABHD3, ACTMAP, ADAM23, APOD, ARGLU1, ARHGEF18, ASAP1, ASCC1, AZI2, B3GNT2, BLVRB, BRIX1, BRPF1, CFAP74, CHST5, CRYBG3, CSGALNACT2, CWF19L1, DCLRE1A, DDX31, EDEM2, FANCF, FCHO1, FLJ10213, GATAD2A,
GIT1, GJD2, GLB1L2, GMPPA, GRPR, GSTCD, GTF2F2, GTF3C5, HAAO, IFNA17, IL2RG, KCNMB1, KDM5C, KIF18A, KIF20A, KIF20B, KIFC1, LILRA6, LOC285830, LRCH3, LXN, MAD2L1BP, MAGEF1, MAGOHB, MANEA,
MAP1S, MBTD1, MGAM, MICA, MINPP1, MORC3, MTHFS, NAA50, NFE2, NMB, NPDC1, NUDT6, OVGP1, PEF1, PIEZO1, PITPNM1, PRR13, RHPN1-AS1, RSAD1, RWDD3, SEMA4A, SERTAD3, SLC10A1, SMARCAL1, STK25,
STN1, SUCO, SUZ12P1, TAF12, TBL1XR1, TET3, TFEC, TINF2, TIPIN, TMBIM4, TMEM106B, TMEM127, TMEM267, TMEM38B, TMEM62, TOPORS, TRMT2A, TSPYL1, TYW1, UQCC1, WDR46, ZBTB39, ZDHHC18, ZNF35, ZNF350
